# LCN2

Organism: Homo sapiens
Source: Harmonizome dataset LINCS L1000 CMAP CRISPR Knockout Consensus Signatures
Set type: gene perturbation
Association: gene-gene associations by differential expression of gene A following perturbation of gene B
Measurement: gene expression by L1000 assay

lipocalin 2.  (NCBI Entrez Gene Database, 3934)

Increased expression (249):
MAGEA3, MAGEA12, IKBKE, CADM1, RRS1, HLA-DQA1, AQP3, GALNT7, PRAME, GPM6A, FGG, PEG10, SFTPA2, S100P, SKIC8, ALCAM, SFTPD, SLC12A2, LRIG1, LEF1, SFTPB, MBNL2, SORL1, CEACAM6, KYNU,
SLC16A6, TACSTD2, MB, MAP3K5, ALDH5A1, MICAL2, SVIL, TYRP1, SLC7A5, ODC1, CRISP3, CKAP4, USP7, GRIA2, RAD23B, SIK1, PRSS21, SEMA3C, KRT7, C4BPA, SSX1, TSC22D1, GRB7, PDIA3, COPS7A,
GARS1, UBE3C, MAP7, SERPINE2, RNF167, FUS, SFTPC, RPS4Y1, NDRG3, TRIB3, TGFBI, LYPD3, KRT13, ALOX5, SRD5A1, IGFBP2, SFN, SLC25A13, UTP14A, IRS2, TMEM87A, MAF, PACSIN2, OPN3, TM9SF3,
ACP3, DPYSL3, MEIS1, LGALS3BP, GNAS, GUSBP3, TENT5A, JAG1, PCLO, AGR2, ALOX5AP, PRPF4, AQP9, PLA2G4A, CADPS2, PLCB4, PRKCA, MSL1, CELSR1, WFDC1, KLHL41, DCT, EIF5A, CLCA2, HEY1,
ADO, TNNC1, RPS6KC1, CHRM3, CPA3, KRT5, TMEM158, PSMD3, WNT5A, MAMLD1, S100A11, CEMIP, GALNT2, SEPTIN9, JUNB, PDE4D, MLPH, MRPL24, NARS1, NELL2, SLPI, CD9, SOX9, S100A2, ARL4A,
NKX3-1, HSD11B1, INTS7, PTCH1, PRKAR1A, PKP1, GANAB, PMEPA1, TMED9, BRCA1, GAPDH, NBPF10, PON2, ROBO1, METRN, COMT, ZNF750, ATXN1, MAGEA1, COL7A1, FOLR1, TTC3, FXYD3, SDF2L1, DSC2,
CCL15, PCSK1, CD55, COPA, MSMB, PKM, CHN1, FARSA, EGR2, JCHAIN, ECM1, NDNF, CEACAM5, PFDN2, ACTA1, POPDC3, CASD1, ORC1, SF3B4, NDUFS2, NCF2, ASAH1, SCGB1A1, NDUFS6, TMEM106B,
DEGS1, ANXA6, FOXA1, FCN3, ACOX2, KCNN4, BHLHE41, ENO3, CYP27B1, COCH, TBX3, FLNA, GCLC, ELAPOR1, CSGALNACT1, WT1, NCSTN, AMIGO2, TPSAB1, DHRS2, DROSHA, CLEC2D, ABCC4, ERCC4, HMOX1,
RRAGD, PIP5K1B, LIF, AMPD3, CCDC47, KLF5, ACP2, TBL2, PERP, MDH2, KMO, CYP4B1, RUSF1, ZNF804A, MARCHF6, PDGFC, PLEKHM1, TM4SF1, SLC25A4, STEAP3, TBXA2R, CAST, ERMP1, SHB, PGAP3,
S100A7, LAMC2, MYOF, M6PR, PPM1H, MCL1, RGCC, CYTL1, FKBP1A, SLC25A14, MYH9, PRPF19, COL4A5, MYL1, LAMP1, G6PD, KRT1, IARS2, ESF1, CA8, CLGN, NIPBL, MANF, PHLDA2

Decreased expression (250):
CXCL14 BAMBI ADIRF MT1E PLAAT3 PROM1 AKR1C3 ASS1 FABP4 ZNF423 CHRDL1 CA2 REG1A PLAAT4 PPP1R1A POLR2D TFPI SYNE3 PRKAR2B ANPEP DHRS9 ABCA8 SFRP1 ADIPOQ TMEM176B
LGALS13 STMN2 UCHL1 RGS5 MT1M ADH1B FKBP1B IFITM1 MFAP5 SERPINB9 LYN CXCL12 ARMCX1 LCN2 AOC1 SST GPX3 FSTL1 F2RL1 POSTN CYBA PLIN1 ASRGL1 HSPA2 PCK1
ICAM2 KCNJ16 CRYAB HOXC6 RGS10 MT1F NNMT ENPP2 RIDA ISYNA1 BEX1 ACKR3 TIMP3 CGRRF1 ADGRL2 CLEC3B ANXA4 MT1H PTGER3 AQP1 SERPINA3 SAMSN1 THBS1 TGFBR3 LMO2
STC2 ALDH7A1 EFEMP1 PLSCR4 RGS4 G0S2 PDZK1IP1 DPP4 CASP10 PDGFD MT1G MUC5AC FBN2 FCGRT LOX RAB4A CD36 SLC4A4 TNFAIP6 LEPR AKAP12 CNPY3 OLFML3 TMT1A CKS2
PROCR CIDEC SCD MAPT ECM2 PDGFRL MT2A MDFIC LXN PDZK1 RPA3 CDKN2C MT1HL1 DCUN1D4 LYZ GPC3 PPP1R16B LGALS2 CFB LDB2 FCGBP SERPINF1 NKG7 KIF1A IGFBP6
ASPN CTNND1 FXYD2 GNG11 PTGIS SERPING1 PTK2 ST6GAL1 NT5E FABP5 UGCG SPINK1 GALC PLA2G2A C3 FADS3 IDH2 GDPD5 CAV1 TTC39A MAFB THBS4 EFHD1 ANGPTL2 GZMK
ARHGAP29 CRYL1 RFC5 ALDH1A1 PLEKHJ1 MEN1 CD8A CCNG2 TP53 LPAR1 LSM5 H1-2 SLC38A1 SIVA1 SNRNP25 AHNAK2 MEOX2 ELOB GCH1 FHL1 TMEM126B SPP1 OGFRL1 SKAP2 LPAR6
C14orf132 STOM NINJ1 ZNF91 THBS2 GATM ITM2C ITIH5 RASGRP1 DAPK1 CRIM1 PITX3 EVI2A PITPNC1 SERPINA5 ADD3 CTSK GALNT6 DHRS3 CCL5 ASPA H2AC6 AKR1C2 INSIG1 AK4
B3GNT2 ARHGEF10 CASP1 ADAMDEC1 DEFB1 PGGHG SAR1B COLEC12 CILP HSPB8 CAPG NQO2 SERPINB2 TMEM47 TMEM176A S100B GAL SLC16A1 LAT2 PLS3 CXCL8 PLPPR4 AHR EAPP COL9A3
COL14A1 IRF8 PLEKHF2 CCNC EOGT LGALS1 LPAR2 MEG3 CDCA4 ANXA1 NEFM IL6ST THPO VCAM1 RAB8B DOK5 THBD HTRA1 MATN2 PBLD CAMLG AGPAT2 ZFP36L2 AKR1B1 OLFM1

Link: https://ncbi.nlm.nih.gov/gene/3934
